Organism: Homo sapiens
Source: Harmonizome dataset LINCS L1000 CMAP Chemical Perturbation Consensus Signatures
Set type: small molecule perturbation
Association: gene-small molecule associations by differential expression of gene following small molecule perturbation
Measurement: gene expression by L1000 assay

Increased expression (4):
ABCC5, GPATCH8, RRP8, CHN1

Decreased expression (3):
SSBP2 PPP2R5E TIAM1

Gene list: bromodichloromethane
A one-carbon compound that is methane substituted by a bromo and two chloro groups. It occurs as a contaminant in drinking water. (Chemical Entities of Biological Interest Ontology, CHEBI_34591)
